Set: KDM2A
Species: Homo sapiens
Database: Harmonizome dataset CM4AI KOLF21J CRISPRi Gene Perturbation Atlas
Description: lysine (K)-specific demethylase 2A. This gene encodes a member of the F-box protein family which is characterized by an approximately 40 amino acid motif, the F-box. The F-box proteins constitute one of the four subunits of ubiquitin protein ligase complex called SCFs (SKP1-cullin-F-box), which function in phosphorylation-dependent ubiquitination. The F-box proteins are divided into 3 classes: Fbws containing WD-40 domains, Fbls containing leucine-rich repeats, and Fbxs containing either different protein-protein interaction modules or no recognizable motifs. The protein encoded by this gene belongs to the Fbls class and, in addition to an F-box, contains at least six highly degenerated leucine-rich repeats. This family member plays a role in epigenetic silencing. It nucleates at CpG islands and specifically demethylates both mono- and di-methylated lysine-36 of histone H3. Alternative splicing results in multiple transcript variants. [provided by RefSeq, Jan 2012] (NCBI Entrez Gene Database, 22992)
Set type: gene perturbation
Association: gene-gene perturbation associations by differential expression of gene A following perturbation of gene B
Measurement: gene expression by RNA-seq

Increased expression (204):
GPD1, GJB5, SIGLEC5, LRG1, ASB10, ADH1A, OPRL1, FAM221B, SFTPD, GJB4, SIRPB2, CD200R1L, IL22RA1, MAGEA2, DNASE1L2, SOX18, PCDHGB3, TBX15, RRAD, PTGER1, C1orf146, ABCA6, NR4A3, DDX53, LEP,
SGCA, MEIG1, PRG2, AREG, MAS1, ACY3, UBA7, CCDC38, S100A2, NAA11, OXT, IL2RA, JCHAIN, CPLX3, GNLY, CARD16, NR1H4, GBP3, PROP1, PROX2, FOXC2, TTR, SPATA25, SLC22A8, GPR88,
HAO1, STYXL2, CLEC20A, NFILZ, TMEM273, DIPK1C, CCDC187, ANKRD40CL, TMEM275, ACP3, PLEK2, BLNK, FOXD1, IL12RB1, LIPJ, LOC390937, BPIFA2, PRB1, PIGZ, CSRP3, KLHL31, WDR38, TFEC, IL6, ZIC4,
LRIT3, CXCL16, CLDN9, TUBA3D, LTBP2, SPATA31G1, ALDH3B2, TMPPE, LY96, TPPP3, KCNK4, LRRC43, TCP11X2, NPPA, NGB, PDCD1LG2, EMX2, NTN5, ONECUT3, FLRT3, KMO, MRLN, CT55, TRIM50, RSPH10B,
CDRT15L2, TREH, NIPAL4, CALHM3, CALHM2, C2orf66, CYP1A1, S100Z, CLRN1, PRPH, MAB21L2, EDN2, OSR1, NXF2, KCNA7, IFITM10, CSHL1, MLC1, CYP2J2, CHAT, TGM1, TMEM88, AQP6, LANCL3, ANGPTL6,
DRC7, LST1, SLITRK1, RNF148, TMIGD3, DCAF8L2, ECM1, LRRC36, ADGRF5, ITGAM, IRF8, ILDR2, RPL38, S100A10, GPX4, PSPN, PHAX, KIAA0232, RPLP1, MNMIP1, TSLP, SLC8A3, LEKR1, CCDC83, MAP3K4-AS1,
ATG4D, FILIP1L, TTBK2, LHPP, BLTP2, TMPO, CISD3, ATP6V1C2, HACD2, RNH1, BZW2, TSPAN17, NPY5R, ARHGAP20, AMBRA1, C16orf89, CASC3, ZNF222, MRPS24, NPIPA6, GOLT1A, DENND5B, DAO, CYP3A43, EIF5AL1,
PDZD2, IGFBP4, RNF20, SCGB3A2, HK2, NFATC1, FREM1, DIAPH2, MED10, KLHL22, CENPW, JADE1, TXNDC5, RPL23, ARL9, SLC35D4, SRP9, CTCFL, NHP2, KIF11, CYP19A1, SDHB, RMND5A, PABPC1, TSGA10,
ADGRB2, DNAJA3, CWF19L1, CDH13

Decreased expression (102):
- PTGDS (prostaglandin D2 synthase)
- CD164L2 (CD164 molecule like 2)
- COL5A2 (collagen type V alpha 2 chain)
- BRICD5 (BRICHOS domain containing 5)
- COL6A6 (collagen type VI alpha 6 chain)
- GNRHR (gonadotropin releasing hormone receptor)
- RAD51AP2 (RAD51 associated protein 2)
- MUC20 (mucin 20, cell surface associated)
- RSPH1 (radial spoke head component 1)
- KLLN (killin, p53 regulated DNA replication inhibitor)
- EVPL (envoplakin)
- NACA2 (nascent polypeptide associated complex subunit alpha 2)
- SHCBP1L (SHC binding and spindle associated 1 like)
- TRAM1L1 (translocation associated membrane protein 1 like 1)
- ADIRF (adipogenesis regulatory factor)
- SHISA7 (shisa family member 7)
- KCNJ8 (potassium inwardly rectifying channel subfamily J member 8)
- CCDC78 (coiled-coil domain containing 78)
- H1-6 (H1.6 linker histone, cluster member)
- C10orf105 (chromosome 10 open reading frame 105)
- ALG10B (ALG10 alpha-1,2-glucosyltransferase B)
- KCNA2 (potassium voltage-gated channel subfamily A member 2)
- ULBP3 (UL16 binding protein 3)
- HLF (HLF transcription factor, PAR bZIP family member)
- BCL2L15 (BCL2 like 15)
- SLC17A8 (solute carrier family 17 member 8)
- PDE6A (phosphodiesterase 6A)
- MYPN (myopalladin)
- ZNF491 (zinc finger protein 491)
- CELF6 (CUGBP Elav-like family member 6)
- TTC9B (tetratricopeptide repeat domain 9B)
- VPS37D (VPS37D subunit of ESCRT-I)
- MAOB (monoamine oxidase B)
- CKLF (chemokine like factor)
- DDB1 (damage specific DNA binding protein 1)
- PAK2 (p21 (RAC1) activated kinase 2)
- CUL4B (cullin 4B)
- NPAS3 (neuronal PAS domain protein 3)
- IER3 (immediate early response 3)
- KCTD6 (potassium channel tetramerization domain containing 6)
- EFCAB5 (EF-hand calcium binding domain 5)
- FAS (Fas cell surface death receptor)
- MX2 (MX dynamin like GTPase 2)
- EHD3 (EH domain containing 3)
- ADGRL4 (adhesion G protein-coupled receptor L4)
- SLCO1B1 (solute carrier organic anion transporter family member 1B1)
- SSBP4 (single stranded DNA binding protein 4)
- NRG2 (neuregulin 2)
- EPB41L1 (erythrocyte membrane protein band 4.1 like 1)
- CCDC62 (coiled-coil domain containing 62)
- RAD54L2 (RAD54 like 2)
- PFDN6 (prefoldin subunit 6)
- SATB1 (SATB homeobox 1)
- NMD3 (NMD3 ribosome export adaptor)
- HSPA12A (heat shock protein family A (Hsp70) member 12A)
- VGLL4 (vestigial like family member 4)
- FAM228B (family with sequence similarity 228 member B)
- ANKRD35 (ankyrin repeat domain 35)
- NSMCE3 (NSE3 component of SMC5/6 complex)
- PATZ1 (POZ/BTB and AT hook containing zinc finger 1)
- GPR19 (G protein-coupled receptor 19)
- OTUB1 (OTU deubiquitinase, ubiquitin aldehyde binding 1)
- EAF1 (ELL associated factor 1)
- SGCG (sarcoglycan gamma)
- ASB14 (ankyrin repeat and SOCS box containing 14)
- LEMD3 (LEM domain containing 3)
- NMU (neuromedin U)
- CSNK2A2 (casein kinase 2 alpha 2)
- LRRC23 (leucine rich repeat containing 23)
- ST13 (ST13 Hsp70 interacting protein)
- MRAP (melanocortin 2 receptor accessory protein)
- LHX1 (LIM homeobox 1)
- ANKRD61 (ankyrin repeat domain 61)
- CD7 (CD7 molecule)
- SRFBP1 (serum response factor binding protein 1)
- TASP1 (taspase 1)
- MACROH2A1 (macroH2A.1 histone)
- HENMT1 (HEN methyltransferase 1)
- BLOC1S2 (biogenesis of lysosomal organelles complex 1 subunit 2)
- NHLH1 (nescient helix-loop-helix 1)
- TLR2 (toll like receptor 2)
- RMI1 (RecQ mediated genome instability 1)
- LOC124904542 (uncharacterized LOC124904542)
- KCTD21 (potassium channel tetramerization domain containing 21)
- SPOCD1 (SPOC domain containing 1)
- ASAP1 (ArfGAP with SH3 domain, ankyrin repeat and PH domain 1)
- ANKS1A (ankyrin repeat and sterile alpha motif domain containing 1A)
- DCAF12L1 (DDB1 and CUL4 associated factor 12 like 1)
- SLC13A3 (solute carrier family 13 member 3)
- DISP1 (dispatched RND transporter family member 1)
- PHF11 (PHD finger protein 11)
- USO1 (USO1 vesicle transport factor)
- MAPK10 (mitogen-activated protein kinase 10)
- PFAS (phosphoribosylformylglycinamidine synthase)
- DCLK2 (doublecortin like kinase 2)
- REEP2 (receptor accessory protein 2)
- HEY2 (hes related family bHLH transcription factor with YRPW motif 2)
- DDX56 (DEAD-box helicase 56)
- PARVB (parvin beta)
- B4GAT1-DT (B4GAT1 divergent transcript)
- NEXMIF (neurite extension and migration factor)
- KIT (KIT proto-oncogene, receptor tyrosine kinase)
